BRD-K81795824_-666_MCF7_6.0_h_10.0_um
Homo sapiens, Harmonizome dataset LINCS L1000 CMAP Signatures of Differentially Expressed Genes for Small Molecules

Set type: small molecule perturbation
Association: gene-small molecule associations by differential expression of gene following small molecule perturbation
Measurement: gene expression by L1000 assay

Increased expression (93):
DUSP1, HILPDA, SLC2A1, CDKN1A, FKBP10, MAPT, TNIP1, IFRD1, KDM3A, P4HA1, MAFF, ALDOA, RNMT, KLF4, COMP, ENO2, PLAUR, TFRC, ATF3, IER3, PGM1, NDRG1, S100A7, TNFAIP3, EGLN3,
BNIP3L, BHLHE40, SLC2A3, SLC16A1, DNAJC10, KLF10, DDX3Y, SPAG4, SLC16A3, RGCC, DDIT4, BAX, P4HA2, IER5, GADD45B, NFIL3, BNIP3, CSRP2, TLCD3A, ALDOC, LTF, SLC6A8, IFI27, SERTAD2, CXCL8,
FABP7, HLA-B, IGFBP3, HCAR3, G0S2, TMEM45A, LGALS8, HK2, ASPN, STC2, PGK1, MYC, CA9, PDK1, PLOD1, VEGFA, AEBP1, TGFA, TSC22D3, NAMPT, PNMA2, IL1R2, RPS4Y1, INSIG2, COXFA4L2,
MXI1, 1060P11.3, VLDLR, MAGEA6, FOSL1, AK4, MAGEA3, NOL3, GOLGA8A, GPI, PHLDA2, LOXL1, KDM4B, MICAL2, MUC5B, NFKBIA, PPFIA4, COL11A1

Decreased expression (20):
ACP3, AURKA, BASP1, CCNF, CDC25B, CDCA8, CEP55, COL3A1, KIF14, KIF20A, KPNA2, MDFIC, MXRA7, NPY, PLA2G2A, PLK1, PTTG1, TOP2A, TSPAN12, UBE2C
